# CRCGN015_HEPG2_48H:C04

Organism: Homo sapiens
Source: Harmonizome dataset Carcinogenome Chemical Perturbation Carcinogenicity Signatures
Set type: small molecule perturbation
Association: gene-small molecule perturbation associations by differential expression of gene following small molecule perturbation
Measurement: gene expression by L1000 assay

tranilast 100.0 um perturbation at 48 h in HEPG2 (Carcinogenome)

Increased expression (10):
- KHDC4 (KH domain containing 4, pre-mRNA splicing factor)
- BAD (BCL2 associated agonist of cell death)
- TEX10 (testis expressed 10)
- EFR3A (EFR3 homolog A)
- EAPP (E2F associated phosphoprotein)
- SCYL3 (SCY1 like pseudokinase 3)
- LOC128125814 (uncharacterized LOC128125814)
- TRIB3 (tribbles pseudokinase 3)
- SAP130 (Sin3A associated protein 130)
- ZNHIT3 (zinc finger HIT-type containing 3)

Decreased expression (13):
- CXADR (CXADR cell adhesion molecule)
- CRK (CRK proto-oncogene, adaptor protein)
- PDLIM1 (PDZ and LIM domain 1)
- MT1X (metallothionein 1X)
- MRPS16 (mitochondrial ribosomal protein S16)
- EIF3I (eukaryotic translation initiation factor 3 subunit I)
- DDX50 (DExD-box helicase 50)
- FAIM (Fas apoptotic inhibitory molecule)
- S100P (S100 calcium binding protein P)
- ABL1 (ABL proto-oncogene 1, non-receptor tyrosine kinase)
- NDST1 (N-deacetylase and N-sulfotransferase 1)
- BMP4 (bone morphogenetic protein 4)
- GID4 (GID complex subunit 4 homolog)
